Organism: Homo sapiens
Source: KEA3, kinase perturbations GEO library
Content: genes that change after a single kinase is perturbed (GEO study)

Genes (284):
ENPP6, CLMP, LINC01142, CCDC116, MLC1, IDO2, RNASE1, LINC00445, CENPH, SEMA5A, PLA2G3, CSPG5, LOC100505801, TRIL, C2orf80, FTCDNL1, VRK1, SMC2, NDC80, XKR4, KRTAP3-3, TCF19, TMPO-AS1, SPC24, LOC101928333,
HMMR, SPC25, RGPD4-DT, ELOCP28, DEPDC1B, CDC7, SLC26A4, LOC100508544, ZWINT, FTHL17, LINC00929, ISM1-AS1, CDCA3, AGAP2, SKA1, UNC13A, WDR86, C21orf58, QTGAL, BAALC, EHHADH, RPH3A, ATG10, DEPDC1, IGLV@,
MSLN, CDC14C, ZNF488, KIF11, NCKAP5, NAALADL2, ARHGEF39, SMR3A, TNS2, MAD1L1, LOC100505811, ERCC6L, IGSF5, KIF4A, CSTF3-DT, IL17A, FAM181A, LRRCC1, LOC101928386, NEIL3, KLRC1, CORO7, CD302, LOC646522, NLGN3,
LOC439933, KCNJ16, LINC01114, CDC20, FLJ36848, BRIP1, GAS2, LOC101928622, SHCBP1, MKI67, ZACN, CYTL1, RAD54L, RARRES1, CSN3, DPY19L2P2, NFIA-AS1, CCNA2, LGI2, LOC100131316, AURKB, LOC100506286, RRM2, OIP5, UBE2C,
MND1, FBXO43, LOC100506405, NCAPH, FOXM1, PDZD2, CNPY1, TAFA5, RAD51AP1, LOC100287808, LOC100289641, SULT2A1, CPB2, XYLT1, CCDC80, LINC00482, SGPP2, NCAM2, ENKUR, KHDRBS2, RAMP2, TRAV12-2, HJURP, MCF2L2, ADAM3B,
LOC100128922, ASF1B, MTTP, NLRP9, TUSC8, ST7-AS1, IGF2-AS, LINC00343, UBE2T, PXMP2, FBN3, TK1, PRO1596, LINC01087, KRTAP5-2, TEDC2, E2F8, TRIP13, PIMREG, IQGAP3, SPSB4, FBLN7, C16orf54, ABCD2, DLGAP5,
CDK1, TPX2, CYP4F22, RTKN2, BIRC5, ATP4A, RNASEH2A, LOC100286922, PKIB, GAS8-AS1, FLJ16779, NCAPG, ADH1C, NKAIN3, SLC5A4, SLC18A1, MROCKI, KANK3, TOP2A, CHRDL1, DHFR, GSX1, LOC101927274, PLGRKT, KIFC1,
RMI2, NUF2, ADGRB1, KIF15, LRRC17, SCG3, CRYGA, LOC100506728, TTK, SPRY4-IT1, CABP2, CES1, ZNF417, TMEM178A, NRG3, CENPM, CACNG4, PRC1, XRCC3, LOC284570, SOWAHA, NCAN, BTF3P11, PYCR3, KIF20A,
FAM47A, CCNF, SAPCD1, SNTG1, CFAP276, MFAP4, FAM111B, LINC00327, CTRB2, TIMD4, LOC100506125, LOC338667, LOC730631, TSPAN7, TLCD1, NLRC3, LINC00487, DUT, LOC100507494, MXD3, APOLD1, ZNF423, NXPH1, C3orf70, WFDC1,
ZDHHC8BP, CIP2A, KCNIP1, TMCO6, LOC101927272, HLA-DRB3, B3GALT2, LINC01102, MARCHF4, LOC100507534, LOC101927292, CSPG4, MCM10, DDX43, IGSF11-AS1, SFRP5, NAA80, CNIH2, LOC101928516, NLRP2, PLK1, SMAD1-AS2, SLITRK5, TMEM8B, C5,
LOC100506082, LINC01545, DCX, SLITRK1, HTRA4, TYMS, CLEC1A, CENPA, NEUROG1, CEP55, STOX1, CRHBP, PBK, CENPE, CENPK, CRB1, TMEM71, LOC100506114, CHL1-AS2, KIF18B, LMNB1, SPATA6, BUB1B, KLHDC8A, MELK,
PCDHGA10, ARHGEF26, KIF2C, ENHO, CHL1, ATP1A3, NRXN3, KIAA0509, GPM6A

Set: MELK DRUGINHIBITION HUMAN GSE50227 SAMPLE 1956
